CPC017 HEPG2 6H-alprostadil-10.0
Homo sapiens, Enrichr library LINCS L1000 Chem Pert

Set type: genes differentially expressed after treatment with a drug or compound
Resource: https://clue.io/

Up-regulated or higher (36):
- ABCA6 (ATP binding cassette subfamily A member 6)
- ACHE (acetylcholinesterase (Yt blood group))
- APOF (apolipoprotein F)
- ASF1A (anti-silencing function 1A histone chaperone)
- ATP2A3 (ATPase sarcoplasmic/endoplasmic reticulum Ca2+ transporting 3)
- BCL6 (BCL6 transcription repressor)
- CACNB2 (calcium voltage-gated channel auxiliary subunit beta 2)
- CD40 (CD40 molecule)
- CEP135 (centrosomal protein 135)
- CTRB2 (chymotrypsinogen B2)
- DLD (dihydrolipoamide dehydrogenase)
- ERAP1 (endoplasmic reticulum aminopeptidase 1)
- GABRG2 (gamma-aminobutyric acid type A receptor subunit gamma2)
- IGFBP1 (insulin like growth factor binding protein 1)
- IL15 (interleukin 15)
- IRF5 (interferon regulatory factor 5)
- JMJD7 (jumonji domain containing 7)
- LHCGR (luteinizing hormone/choriogonadotropin receptor)
- MARS1 (methionyl-tRNA synthetase 1)
- NPEPL1 (aminopeptidase like 1)
- NPRL3 (NPR3 like, GATOR1 complex subunit)
- NRP1 (neuropilin 1)
- NRXN2 (neurexin 2)
- PHKB (phosphorylase kinase regulatory subunit beta)
- PKLR (pyruvate kinase L/R)
- PPP1R13L (protein phosphatase 1 regulatory subunit 13 like)
- PPP1R14B (protein phosphatase 1 regulatory inhibitor subunit 14B)
- RASGRF1 (Ras protein specific guanine nucleotide releasing factor 1)
- REEP4 (receptor accessory protein 4)
- RPA1 (replication protein A1)
- RPL23AP7 (ribosomal protein L23a pseudogene 7)
- RREB1 (ras responsive element binding protein 1)
- SMYD3 (SET and MYND domain containing 3)
- SOX11 (SRY-box transcription factor 11)
- TMEM267 (transmembrane protein 267)
- VIPAS39 (VPS33B interacting protein, apical-basolateral polarity regulator, spe-39 homolog)

Down-regulated or lower (52):
- ARFIP1 (ARF interacting protein 1)
- EIF5A (eukaryotic translation initiation factor 5A)
- PKP1 (plakophilin 1)
- ASCL2 (achaete-scute family bHLH transcription factor 2)
- CLNS1A (chloride nucleotide-sensitive channel 1A)
- HTT (huntingtin)
- RALBP1 (ralA binding protein 1)
- AP3D1 (adaptor related protein complex 3 subunit delta 1)
- DSTNP2 (DSTN pseudogene 2)
- TMEM230 (transmembrane protein 230)
- PURA (purine rich element binding protein A)
- CGRRF1 (cell growth regulator with ring finger domain 1)
- COL4A4 (collagen type IV alpha 4 chain)
- CDC14B (cell division cycle 14B)
- BBLN (bublin coiled coil protein)
- AOX1 (aldehyde oxidase 1)
- EPHA7 (EPH receptor A7)
- CLSPN (claspin)
- ALMS1 (ALMS1 centrosome and basal body associated protein)
- ENPP1 (ectonucleotide pyrophosphatase/phosphodiesterase 1)
- CTTN (cortactin)
- HLA-DRA (major histocompatibility complex, class II, DR alpha)
- RENBP (renin binding protein)
- CPNE6 (copine 6)
- HTR1B (5-hydroxytryptamine receptor 1B)
- AKAP8L (A-kinase anchoring protein 8 like)
- FPGS (folylpolyglutamate synthase)
- CLCA1 (chloride channel accessory 1)
- ITGA8 (integrin subunit alpha 8)
- CLIP1 (CAP-Gly domain containing linker protein 1)
- ADK (adenosine kinase)
- CIB2 (calcium and integrin binding family member 2)
- STUM (stum, mechanosensory transduction mediator homolog)
- ATG3 (autophagy related 3)
- ASMT (acetylserotonin O-methyltransferase)
- DOCK6 (dedicator of cytokinesis 6)
- HEY1 (hes related family bHLH transcription factor with YRPW motif 1)
- YWHAE (tyrosine 3-monooxygenase/tryptophan 5-monooxygenase activation protein epsilon)
- EIF3M (eukaryotic translation initiation factor 3 subunit M)
- EPS8L2 (EPS8 signaling adaptor L2)
- GOLPH3L (golgi phosphoprotein 3 like)
- CEP85 (centrosomal protein 85)
- UBE3C (ubiquitin protein ligase E3C)
- CPOX (coproporphyrinogen oxidase)
- FKBP14 (FKBP prolyl isomerase 14)
- ANXA11 (annexin A11)
- CLEC7A (C-type lectin domain containing 7A)
- TPGS2 (tubulin polyglutamylase complex subunit 2)
- TRMT5 (tRNA methyltransferase 5)
- ATP5PO (ATP synthase peripheral stalk subunit OSCP)
- ICOS (inducible T cell costimulator)
- CYP2A6 (cytochrome P450 family 2 subfamily A member 6)
